Gene list: Trim28 Silences Endogenous Retroviruses GSE45930 1
Species: Mus musculus
Database: Enrichr library RNAseq Automatic GEO Signatures Mouse
Study: GSE45930
Set type: genes differentially expressed between conditions of a GEO RNA-seq study

Up-regulated or higher (250):
Stk19-ps1 Tfap2a Or7a37 Vmn1r210 Trim30d Adrb2 Or7a36 Trim30e-ps1 Rapgef4 Or10ad1 Col9a3 Tbx18 Zfp1005 Nup62cl Or2y7 Gm10330 Abcc4 Fbxw28 RP23-179K7.3 Lrrc55 Gm5862 Pcdhgb2 Cald1 Or10ad1c Irag1
Tdrd1 Gm10476 Tcfl5 Fli1 Pcdhga3 8030474K03Rik Cybrd1 Gm3752 3110053B16Rik Hs6st3 Gna14 Cxcl14 Pcdhb22 Gm20760 Ifitm3 Aplp1 Tagln3 Gabrr1 Lgals3bp Aldh1a2 Klhl4 Fgf1 Gm20472 Aard Evpl
Pdlim3 Tesc Kirrel2 Fndc1 Gm11331 1700030C10Rik Necab2 Lalba Galnt18 Rnf122 Deptor Ifitm2 Galnt17 Zfp984 Serpina3h Crim1 Nxpe4 Syt1 Zfp980 Lgals9 Gm12501 Rnf17 BC048671 Ddx3y Or7a38
Pax9 Fam81a Pcdha3 Zfp987 Pld1 Sostdc1 H2-T11-ps Npy1r Zfp982 Col28a1 Gm29460 Cdk6 Bhlhe22 Pdzrn4 Klrb1-ps1 Ttpa Trim25 Fbxo47 Smoc2 Apbb1ip Fbxw19 Necap2 5730507C01Rik Rps4l Tspan5
Atp2a3 Samd9l Serpina3i Rai2 Prr5l Or10am5 Zfp747l1 Gm13241 Znf41-ps A930003A15Rik Gm2098 Ifi44 Zfp809 Zfp268 Calb2 Ly6e Gm13146 Plekhh2 Gas6 Trim62 Stard13 Zfp992 Nr2f2 Npy5r Fbxw16
Fbxw14 Vmn1r212 D630003M21Rik Dlk1 Rasal1 Uba1y Zfp979 Me3 Or7a39 Gm13285 Rgs7bp Gm13283 Klrb1c Bdkrb2 Cnbd2 Zfp110 Uty Gm17330 Pcdhb21 Calcrl Gm13244 Capg Acot5 Zfp991 Vmn1r213
Pax7 4933427I04Rik Gm21411 Gm20474 Zfp951 Sod3 Kifc3 Tmc3 Kcns1 Col23a1 Col18a1 Sdc2 Pcdhgb5 Zfp993 Mtus1 Zfp977 Klhdc7a Pcdhga12 Klrb1b Twist1 Stard5 Erich3 Qng1 Emilin1 Csta2
Kcnn4 Kdm5d Ky Maml3 Zfp981 Trim30a Gm3604 F11r Sec16b Galnt15 Gm13246 Irx2 Lratd2 Gm9285 Igfbp4 Gm13284 Negr1 Cd34 Fam131a Cd209c Zfp1004 Ccdc80 Mmp2 Gm13240 9030624G23Rik
Vmn1r214 Stpg4 Zfp345 Kcng4 Gm28649 Gpd1 Vmn1r211 Txn1 Eif2s3y Ddr2 Miga1 Prelp Fth1-ps H2-Ab1 Ddit4l Klrb1a Sec11c Vmn1r-ps114 Atp6v1e2 GM10040 Zfp976 Palmd Gulp1 Plvap Gm4779
Pcdhgb4 Gm13988 Terb1 Dppa2 Tent5a Chn2 Lama2 Zfp709 Igfbp2 Gm13230 Ppm1f Tmem144 Gm9788 Zfp872 Tmem132e Tmem132b Sema4f Ccbe1 Zfp989 Trf Pgr Fth1 Dnah8 Pcdha1 Chl1

Down-regulated or lower (250):
Mt2, B3gat1, Anxa4, Twsg1, Celsr1, Igf2bp2, Hipk2, St8sia2, Hmga1b, Rims2, Unc79, Ptprr, Pcdhgc3, Adamts3, Cplx1, Lhfpl4, Wnk2, Prkg2, Foxb1, Igsf9b, Mgat3, Kdm5c, Pcnx1, Omg, Smad7,
Jam3, Wasf1, Kcne5, Slc2a13, Ncoa3, RP24-77E13.10, Xkr6, Gm12099, Trio, Barhl2, Gm43517, Vangl2, Tubb2b, Srgap1, Shank2, Wasf3, Actn1, Hcn3, Fgf18, Sema5b, Rhbdl3, Inhbb, Pcdhac1, Nnt, Stbd1,
Gria2, Gm17954, Ccn1, Nxph1, Rasl11a, Pcgf2, Cacng5, Sox1, Pdgfa, Tvp23a, Ccdc158, Six4, Bmper, Grm4, Igf1, LHFP, Igdcc3, Adgrb1, Csrnp3, Slc16a6, Eif2s3x, Afdn, Ddit4, Sh3bp4, Chst3,
Gm13889, Csmd2, Tmem178, Lemd1, Col27a1, Kit, Ephb2, Efnb1, Ptch1, Eps8l1, Rhbdf2, Notch3, Bmal1, Pcdhac2, Daam2, Itga7, Hey2, Arvcf, Akap12, Pde3a, Sox9, 2810047C21Rik1, Grik2, Nkd1, Gm26992,
Plxnd1, Gad2, Lipg, Ryr3, Tgfa, Rgs8, Oscar, Celsr3, Nr2e1, Fam167a, Epb41, Rlbp1, Cdh1, Sema7a, Disp2, Hs3st3b1, Coro2b, Tgm2, Cacna1a, Map3k9, Strip2, Pag1, Polr2f, Stmn3, Ric3,
Kcnh4, Slc2a4, Foxg1, Pclo, Sarm1, Meis2, Mt1, Bsn, Heyl, Kcnj10, Lrtm2, Tgfb1, Gpr179, Farp1, Gm20482, Zfpm2, Pdgfra, Fgfr3, Notch2, Dlx2, Usp24, Itga6, Gng8, Syt14, Gm6344,
Has2, Pcdha12, Grm1, Mical1, Mtcl3, Zfp385a, Otog, Wnt7a, Eml2, Pxdn, Dlx1, Smpd3, Cdkn2b, Smim20, Igsf3, Nrarp, Pak1, Ackr3, Zdbf2, Hs3st3a1, Rap1gap2, Cracd, Arhgap33, Cnpy1, Boc,
Plxna4, Plac1, Ninl, Itpka, Chrm1, Cpne7, Scrn1, Kcnn3, Sdk2, Scn8a, RP24-77E13.4, Gpr161, Pcx, Fbln7, Nkain2, Lrp4, Ca3, Nfatc2, Gm20796, Neurog2, Gpc1, Trim28, Igf2bp3, Cdc42ep4, Nlgn2,
Pik3r3, Kdm3a, Mical3, Ppfia3, Slc22a23, Lima1, Ak5, Aqp5, Cacna1g, Zfp462, Fzd7, Notch1, Chic2, Tmem100, Lpin3, Cadps, Map3k1, Hspa1b, Rundc3a, Vegfa, Olfm2, Galnt16, Ppfibp1, Tmem255b, Sp9,
Rhof, Rasl11b, Col11a1, Gsx2, E130308A19Rik, Ucp2, Rimklb, Pcdh8, Pcdh1, Kdm6a, Neo1, Epb41l4b, Nlgn3, Sp8, N4bp2, Jade2, Cntfr, Sobp, Rhpn2, Arhgef10l, Glo1-ps, Nnat, Cdk14, Ugdh, Prss23
